TINAGL1
Homo sapiens, CM4AI KOLF21J CRISPRi Gene Perturbation Atlas, Harmonizome

Up-regulated genes (223):
ATP2C2, SYCP1, GPR37L1, PI16, PSORS1C1, PRG2, NRSN1, TRPT1, PRMT2, SPATA9, VSIG2, CPSF4L, NLRP14, CSAG3, SLC43A2, LILRA6, ZNF593OS, NOTCH2NLB, DEPP1, THEM5, ZNF471, PCDHGB2, OCIAD2, CTHRC1, SCN2B,
TRIM60, AVPR1A, AP4B1, SELENOS, PSD2, MAP1LC3C, NEU4, SPATA4, RAET1E, CCR4, EFHC1, RUSC2, SYCP2, CEBPE, TAF9B, ROM1, RPL26, GATA5, SOHLH1, PHACTR4, ARPP21, TSTD2, PDE6C, VWA3B, PRM1,
SLC39A5, LRRC1, EFCC1, PAM16, DYNLL1, MCCD1, SGCZ, TMEM255A, NCKAP1L, TMA7, TAS2R19, TTPA, ANKRD55, SLC22A7, CLEC4C, CARS1, UTS2B, CCDC13, IL22RA1, ZMYND10, OC90, ZBTB40, CA5B, NDST4, PAGE2B,
TRIM31, SOST, GSC, LRRC70, CD300E, C9orf152, SHC4, CTRB1, MLC1, CD160, SERPINB2, OR2AG1, ATOH8, HSF4, CYGB, VSTM1, EIF2S3B, SAR1A, EFCAB9, AJM1, SOWAHB, GP1BB, CDIP1, USP35, CTAGE15,
TNFRSF25, IFIT2, CDSN, HS3ST5, ADSS2, AKR1C2, PLG, PIP, LRIG3, FOXF1, C15orf62, TCHHL1, HUS1B, FOXO3B, DZIP1L, PUF60, NYAP2, PDZD9, CEND1, KLK7, TMEM235, PYHIN1, NAA38, TMEM215, TMC2,
EXOC1L, IL25, MOBP, DSN1, LIX1, MED27, SPINK9, KLRK1, HSPB2, DYRK4, ANXA2R, SHISA8, C1orf162, OSTN, PMPCB, MS4A18, IZUMO4, OR52E5, ZNF671, ABCC11, CNTNAP4, CRYBB3, BSX, DUSP28, ANKRD2,
TMPRSS13, APBA2, MYF6, DDX53, PON1, CD5, KCNT1, CFAP68, EGR3, SLC17A3, NPNT, ADRB2, SULT2A1, NUDT6, NOL10, GMFG, LIG3, TTC22, ACER3, GPR55, DRC5, NDRG1, BDKRB1, ACKR3, POTEE,
MUC6, FAM240A, TMEM177, GREP1, UNC119, ZNF556, HAL, IL2RA, IGFL3, LTAP1, TREML1, MUC17, H2BC1, TMEM160, PSKH2, HIC2, C11orf91, GFI1B, ZNF253, GAPDHS, ACKR1, SAMD9, LRRC38, NYX, HM13,
LTA, PCDHGA9, SLC49A3, ACE2, SPINT4, MEIOSIN, DLX3, RPL17, CFC1, OVOL3, SKOR1, LYL1, PTPN22, ATP5MC1, GPR84, DAO, IL23R, DRGX, SP3, FOXG1, SLC28A2, ETV3L, PDE7B
